Organism: Homo sapiens
Source: Harmonizome dataset LINCS L1000 CMAP CRISPR Knockout Consensus Signatures
Set type: gene perturbation
Association: gene-gene associations by differential expression of gene A following perturbation of gene B
Measurement: gene expression by L1000 assay

Increased expression (250):
GNAS, ANXA1, EIF5A, SERPINA1, TFPI2, SYNGR3, NIBAN1, PLCB1, RGS4, THBS2, IFI27, RELN, SRPX, SPARC, SCGB2A1, MMP7, GGH, DEFB1, CX3CR1, FEZ1, VCAN, PEG3, CFI, TPBG, ASRGL1,
KRT23, HTRA1, MBD1, DMD, CP, WFDC2, PLAT, C3, TUBA1A, PLEKHB1, THBS1, CFB, LGALS3BP, MEIS1, IFI16, PLLP, PTN, FN1, PLK2, AKAP12, LGALS1, IFI6, NPY1R, COCH, NID1,
CASP2, PADI2, NCALD, DLK1, AHR, COL4A5, PHLDA1, SERPINB2, C1orf54, RPS4Y1, TM9SF3, BAMBI, ADAMTS1, ZFPM2, DPYD, PROM1, TAGLN2, ITM2A, MUC16, DCN, DDX11, A2M, GAD1, SORBS1, TAC1,
DKK1, PRAME, ALCAM, CD302, NR2F2, LRRC17, SCG5, RTN1, ELOVL2, CLEC11A, CDH6, SPATS2L, PNMA2, TAPBP, GRIA2, SLC4A4, ABCA8, SERPINA6, HEY1, MYO1C, UCHL1, VLDLR, ATXN1, FZD6, UGT2B28,
COL3A1, WWTR1, TMEM35A, JAG1, CMAHP, HCRTR1, NRCAM, MEN1, DKK3, ARHGAP15, ASPN, TATDN2, NCKAP1L, PRKCA, NRN1, SGCE, COL9A3, LAMB1, LARP6, FLRT3, HSPA12A, PTHLH, COL6A1, ACTG2, TPPP3,
NID2, COL6A2, TARBP1, TFPI, ATF3, AREG, ATP6V0E2, SOBP, CLIC4, CD200, TSPYL5, HSPA6, GPM6B, LOXL2, COBL, SNAP25, ACAT1, PRNP, AZIN1, CFH, COL6A3, FABP7, SCN3A, DNAJB1, CDH2,
ARHGAP29, DNAJC6, CST3, PALMD, TUBB6, ATP2B2, HOMER3, DCHS1, HSPA1A, TUBB2B, CTSD, STEAP1, PFN2, ARPC1B, TOX, MICB, DNAJC7, TNFAIP3, BAD, IRAK3, APOBEC3B, FAM171A1, ITPRID2, ZIC1, FHL1,
TMX4, SYT11, HDAC9, PRKAR2B, IKBKE, PTDSS1, TAGLN3, BEX1, SNCA, ZBTB10, IPO13, AHCY, FAIM2, FGF1, CPVL, AKT3, HBB, ALDH8A1, SVIL, STEAP3, FGF13, APOC2, SYBU, HNRNPL, PPM1H,
SORBS2, FDX1, RARRES1, SV2A, IL1RAP, SLC35A3, TUBB2A, MOXD1, NRXN3, NCAM1, PCP4, SH2B3, PKIA, CSRP1, F2R, GNE, CRP, NELL1, AMACR, SELPLG, ARID4A, RAI14, MLF1, HMGA1, PTGER4,
PLTP, CXCL12, ACTA2, SERPINA7, TRMT2B, OAS1, NME5, GABRP, SYT1, ITIH2, GNG3, TJP2, DCPS, TSPYL4, MOAP1, BCHE, RNF130, UBE3A, F3, SPOCK1, HSPA8, ISG15, CD4, SECTM1, PPP2R3A

Decreased expression (249):
MAP7 MALL AMDHD2 CEACAM6 GAPDH AKR7A2 ZDHHC6 SIRT3 ADIRF CTNND1 HOPX CASP10 HOXC6 KRT16 TSPAN13 CD40 CRABP2 WSB1 TM4SF20 SPRR2B PON3 PGGHG COMP RHOB AIM2
SPINT2 CRCT1 CXCL14 SERPINB5 FZD5 CXCL13 NDNF CXCL9 SPRR1A HPGD CST6 NFATC3 CD79B CD55 SFTPB RBM47 MARCHF8 DNAJA3 VAMP8 LPCAT1 RHCG AKR7A3 ZNF586 BANK1 S100A12
DNMT3A GAL GABRE SPRR1B ENPP2 CEACAM5 LY6D RAB38 ABLIM1 EIF4G1 IMPA2 EZR ABCC3 TPSAB1 PPL NPR3 CTBP2 LYPD3 CDH3 TPD52 DUOX2 AHCYL1 CARMIL1 NKX2-1 USP7
CRISP3 RASIP1 STX3 SLC27A2 VPREB3 LGR4 MUC4 DSG3 TGFBR2 MYO5C TCL1A CDH17 EPHX3 S100A9 ELN CLCN3 SOCS1 LGALS4 UNC13B ARHGEF12 CDA EPHB2 GCNT3 GAB2 TIMP3
ASS1 MAMLD1 NARF SPINK4 MMP12 COX7A1 TMPRSS11E PDZK1IP1 SLC7A8 RAB25 SULT1C2 SLAMF7 CDC42BPB SLCO4A1 CLC DPP4 SIK1 TMPRSS2 H1-0 PLA2G7 PHACTR2 SLC6A8 MGRN1 BLNK PAEP
ANOS1 CYP3A5 SERPINB9 CEACAM1 FABP4 SI DSG1 SOWAHC SERPINB4 MYO6 REG3A CIAO3 BAG1 ST6GALNAC5 GALNT1 L1TD1 AHDC1 MXI1 GTF2IRD1 CA12 IVL SCEL TTC39A COL4A3 SLC38A1
DOCK9 CLDN4 AKT1 EMP2 ETS2 ZNF185 SEPTIN10 INSR S100A2 CRNN NXN FUCA1 SLC16A6 LRBA EPHX2 S100A7 GALNT3 SERPINB1 TNFRSF14 CXCL11 MS4A1 VAMP5 MET MID1 PYCARD
TMEM126B SNRNP70 GLS APOA4 TK1 UBE2I NBL1 ARPP19 RNASE1 FLNB MXD1 FASTKD1 KLK10 UBL3 DHRS11 DVL1 CD9 INHBB PPFIA1 GUCY2C SEL1L3 CR2 PROCR C1orf116 NIT1
CYTIP MRPS34 CSTB RAB11FIP1 REG1A ZBTB18 MICU2 CERK DDC FCER2 DSC2 MMP3 LRRC15 PDK4 CCL8 ERBB3 MYCL TSC2 PLXNB2 KLK7 CCNG2 FCRL2 KLK12 STEAP4 GLO1
GTPBP1 GNAO1 ELOB UXT EHD2 ACTN4 CPA3 USP48 FBP1 TBC1D16 NLRP2 TNK2 OLFM4 TGM1 BMP2 TGM3 TRMT1 KRT81 MDFIC CD19 MAGEA11 TESMIN EVPL LAMB3

Gene list: PDGFRB
platelet-derived growth factor receptor, beta polypeptide. This gene encodes a cell surface tyrosine kinase receptor for members of the platelet-derived growth factor family. These growth factors are mitogens for cells of mesenchymal origin. The identity of the growth factor bound to a receptor monomer determines whether the functional receptor is a homodimer or a heterodimer, composed of both platelet-derived growth factor receptor alpha and beta polypeptides. This gene is flanked on chromosome 5 by the genes for granulocyte-macrophage colony-stimulating factor and macrophage-colony stimulating factor receptor; all three genes may be implicated in the 5-q syndrome. A translocation between chromosomes 5 and 12, that fuses this gene to that of the translocation, ETV6, leukemia gene, results in chronic myeloproliferative disorder with eosinophilia. [provided by RefSeq, Jul 2008] (NCBI Entrez Gene Database, 5159)
Link: https://ncbi.nlm.nih.gov/gene/5159
